Vorinostat-Resistant Hct116 Vorinostat-Resistance Candidate GSE56788 3
Homo sapiens, Enrichr library RNAseq Automatic GEO Signatures Human

Study: GSE56788
Set type: genes differentially expressed between conditions of a GEO RNA-seq study

Up-regulated or higher (250):
ABHD4, ABL2, ADCK2, AEN, AKAP12, AKIRIN2, ALOXE3, ALPK2, AMOTL2, ANXA5, ARG2, ARHGAP29, ATF3, ATP5MJ, ATP6AP1, ATP6V0A1, ATP6V0B, ATP6V0C, ATXN7L3B, AXL, B4GALNT1, BCAR3, BMERB1, BRK1, BTG3,
C11orf71, C1orf216, C2orf69, C5orf24, CALB1, CALM3, CAMK2N1, CAPN2, CAV2, CAVIN1, CCDC71L, CCN1, CCN2, CD151, CD59, CD63, CD68, CDC42SE1, CDKN1A, CHRNB1, CLDN12, CLDND1, CLEC11A, CLIC1, CMTM3,
CNTROB, COL12A1, CORO1C, CORO2B, CPA4, CREB5, CRY1, CSRNP1, CTNNAL1, CTSD, CYB561D1, CYSTM1, DAGLB, DKK1, DMKN, DNAAF3, DNTTIP1, DUSP14, DUSP2, EGR1, EHD4, EID1, EID2, ELK3, ELOVL1,
ETS1, EXOSC6, FADS3, FAHD1, FAM241A, FERMT2, FGF1, FHL2, FLNC, FOXD1, GABARAPL2, GNG5, GPAT3, GPR137, GUK1, H1-10, H1-2, H2AC25, H2BC12, H2BC21, H2BC5, H3C10, HES6, HLA-A, HLA-B,
HOXB9, HSPB8, IDI1, IDS, IER2, IFFO2, IKBIP, ILK, IRS2, ITPRIP, JOSD1, JUN, JUND, KCTD11, KRT15, KRTAP2-3, LAMA2, LAMB3, LARGE2, LIMA1, LOXL2, LYPLA2, LYSET, LZTR1, MAFF,
MAGEF1, MANF, MAP1B, MAP1LC3B, MAP2K3, MAP3K13, MAPK8, MCAM, MCC, MFSD12, MGLL, MICA, MID1, MLLT11, MOSPD1, MSRB3, MTHFD2L, MYEOV, MYH15, MYL6, MYL9, MYO1E, NAB1, NCBP2AS2, NEU1,
NOP10, NR2F2, NRARP, NSMF, NT5E, OCLN, PALM2AKAP2, PEA15, PGRMC1, PHTF2, PIGC, PIGW, PIP4K2A, PLAT, PLCXD2, PLK3, PLP2, PMAIP1, PNMA1, PNRC2, POLR2L, PPIB, PPP1R14B, PPP1R15A, PPP1R18,
PPP2CB, PPT2, PROCR, RAB3B, RBM24, RBMXL1, RBP1, RFTN1, RHOC, RNF125, RPS27L, RSU1, RTL8A, RTN4, S100A10, SBDS, SDC4, SDHAF3, SEMA3C, SEMA7A, SERPINE1, SERTAD1, SFN, SFXN3, SH3BGRL3,
SH3BP5L, SH3RF2, SKA2, SLC12A4, SLC29A2, SLC2A3, SLC35A4, SLC4A7, SLC6A6, SMARCD1, SMIM30, SP6, SPATA20, SPATS2L, SPHK2, SPRYD3, SPRYD4, TAF7, TAGLN, TENT5B, TEX14, TGFB1, TGM2, TIMM10B, TIMP1,
TLNRD1, TMEM106C, TMEM14A, TMEM158, TNFAIP1, TNFRSF12A, TPM1, TRAF4, TRAPPC1, TRIB1, TSPAN5, TSPYL4, TUBA1A, TUBB2A, UAP1L1, UGT8, VARS2, VGF, WBP4, WDR1, WNT3, ZBED5, ZCCHC3, ZDHHC18, ZNF655

Down-regulated or lower (250):
RPL28, ONECUT3, NEK6, PACS2, ARHGAP18, IDH2, ASF1B, GRHL2, FOXRED1, COL18A1, CBX6, THNSL1, ATXN10, DZIP3, FAM234A, NECAP2, ITPR3, EFCAB14, SLC38A1, RBM47, TNS3, CMTM4, SMC1A, SIAE, BMPR1A,
GLCE, CDH1, ETV4, NTSR1, MOB3A, BICRAL, LGALS3BP, KRT18, JDP2, PHLDA1, MYOF, TOP2B, MALL, G6PD, ITGB4, TRIM2, NRIP1, STRADB, ITGB8, SLC44A1, SLC7A2, GPD2, TUT4, HSPG2, DHRS3,
CFAP97, TOMM6, PANK3, MRPL39, S100A4, RNF141, CTR9, ZNF385A, PSPH, CFL1, DCBLD2, LCN2, MYO5C, ANKS6, PPP2R1A, CPNE1, CARM1, LRATD2, EIF2AK1, COXFA4, PRIM1, RBPJ, ENOX2, GALNT12, KIAA1671,
SH3D19, TMEM106B, STYX, PKP4, SNTB2, IL17RD, PCDH7, PSAT1, TRAP1, BTBD2, CHDH, MBP, CDCA7L, VSNL1, ZYG11B, WWOX, SLC16A9, LRP5, KDM3B, GRAMD1A, STYXL1, SRPRA, PDCD6, STOX1, TAF12,
ADAM10, CEP70, RABL6, DDIT4, SELENOO, DHTKD1, MTA1, MTCL2, HAUS4, ACOT13, ETNK1, CUL7, TNS4, EIF3C, PNPO, BCL2L13, HMMR, STK25, CHTF8, RWDD2B, HIPK3, FLOT2, PAK2, G3BP2, HIPK1,
HINT1, ARHGAP35, RP11-729L2.2, CERK, IMPA2, FARP1, C1orf226, DPYSL3, NIPSNAP1, GALNT10, VWA8, ELF3, RSL1D1, KIF21A, FBXO34, DMTN, ARF3, GPT2, HPCAL1, SAMD12, ZNF652, LONRF1, TSPAN3, MXRA7, CPS1,
FBXL4, PCSK6, PFKL, ETV5, ZMYND11, SEL1L3, ZNF644, PPP3CB, ANXA4, NR1D2, GCSH, CMC1, EPHB2, KRT8, PBRM1, LYRM1, MYH10, CLNS1A, POGLUT3, DOCK9, G3BP1, SNUPN, STK39, TIMELESS, ZNF76,
PTGR2, SRRT, ZBTB7B, BRI3BP, PARVB, SH3YL1, INPP4B, HIPK2, IMMT, CPD, PCBD1, NT5DC2, HOMEZ, MTR, SEMA6B, ALDH1A3, PRKACB, CCDC25, ADGRF1, TNRC6B, ZNF469, DPY19L3, NUP210, BACE2, IMP4,
DNAJC13, ZNF185, REEP1, OLFM2, KREMEN1, CDK19, PTPN9, ME2, KCNG1, PHLDB2, UROS, HPS3, ACSL3, PTAR1, KITLG, SYMPK, PPP2R1B, TBC1D16, SDC3, SHC1, ZMYM4, CLMB, MOCOS, TPCN1, GTF2IRD1,
SUPT16H, DAG1, TM4SF18, SLC7A11, TBC1D5, NCOA2, CLOCK, ZKSCAN1, VPS13D, INTS1, NQO1, AP2A1, CADM4, ST6GAL1, SIK2, ZNF704, SLC30A9, DUT, ZNF629, EDEM3, TMEM181, RPL22L1, GTF2I, NIBAN1, BTBD3
